Organism: Homo sapiens
Source: Enrichr library LINCS L1000 Chem Pert Consensus Sigs
Set type: genes differentially expressed after treatment with a drug or compound
Resource: https://maayanlab.cloud/sigcom-lincs/#/Download

Up-regulated or higher (246):
BHMT2, CORO1A, CALML3, MTERF3, CDH1, SLC39A6, SNRNP25, ECM1, NFAT5, NPIPB3, AHSG, ACTA1, UAP1, FRS2, WASL, ELL2, ITM2A, NEFH, CRISP3, NQO2, GALNT11, GSAP, GCLM, MAP7, VOPP1,
A2M, ABHD2, SLC75A1, MFAP2, DSPP, VASH2, STK10, S100A11, KRT6A, TCL1A, POLR3G, MAT2A, GDF15, TRIOBP, HMGB3, ASPA, PIK3CD, SLC2A4RG, TUBA4A, NSDHL, IRAK1, NPEPL1, GALNT10, LSM5, LPCAT1,
CREB1, CPNE3, MKNK2, SLC25A37, CCDC86, LTF, ANGPT1, MAGEA6, ST3GAL6, KLHL21, IGHMBP2, HEBP2, AKR1C3, PCYOX1, FGG, LGALS8, HSPA1A, COBLL1, MYH3, AFP, CKM, WSB1, NELL2, PDZK1, PLCB3,
NOTCH2NLA, HCLS1, PERP, PPP4R3A, KRT14, KLHL41, TBL1X, STUB1, DDX10, SLN, ATP6V0E2, HMG20B, DCLRE1C, NIP7, MATN2, IL17B, ADRB2, CERS2, PRUNE1, AKR1B10, NFE2L2, LCN2, STATH, KRT13, LIPC,
SORD, S100P, KIF1B, MAPT, MYBPC2, CRYAB, UXS1, DDIT4, STEAP3, BIN1, TNNI1, FHOD3, HOMER2, ENPP1, PLXNA1, EPHX1, CCND2, AKR1C2, SLC16A6, MYL1, BAG3, ALDH8A1, ATP8B1, ALDH3A2, GLG1,
PACSIN2, TBC1D9, SELENBP1, FPGS, CACYBP, S100A12, WIPI1, ACSL1, KRT16, MLPH, FCGBP, LASP1, AK1, IGF2BP3, APOA2, HAMP, DIO1, HMOX1, MAGEA3, MAGT1, LAMB1, TTN, MB, RBP4, TTC39A,
CDV3, CSTB, HLX, CLIC4, FGB, SLC7A11, UGT2A3, HSPA5, SLC22A3, ST3GAL1, FCMR, TENM3, KANK2, THBS4, DBN1, ZC3HAV1, ALDH3A1, RAC2, SLC15A2, CA3, TSPAN13, TFPI, CLN5, EMP3, SLC1A1,
FBXO2, VSNL1, RBPMS, FSTL1, RTN3, VPREB1, ZIC1, PRC1, SELENOP, ARL6IP5, AGT, NBPF10, ATP13A2, C4BPB, MET, HSP90AA1, RFTN1, BLVRB, CXCL14, UGT2B4, AQP3, KCNJ15, SERPIND1, KLRK1, S100A14,
CAP2, PITX1, SHB, GPC3, SCAF4, AKAP13, CHRNA1, RDX, ACTC1, EIF4G3, BECN1, IL6ST, CYB5R1, FST, MBP, EIF2AK3, PGD, SIKE1, AUTS2, TNNC1, PTTG1IP, DNAJC3, CALCA, ACAA2, PLOD2,
PEX14, HSPB8, IL17RB, AKR1C1, SERPINA1, COL4A2, BANP, DHRS7, CKAP4, PPFIA1, TNFRSF10D, CDC20, ALB, BARD1, HSD17B7, IMPA2, SLC11A2, SMARCA1, MSRB2, GTF2H3, PFN2

Down-regulated or lower (245):
ABCC3, ACP5, ADAMDEC1, ADAMTS1, ADAMTS5, ADGRL4, ALDH5A1, ALOX15B, AMOTL2, APOC1, APOLD1, AREG, ARF3, ARHGAP29, ARNT2, ASAP2, ATF3, ATP10B, ATP6V1H, BCL10, BEX4, BHLHE41, BIK, BIRC3, BTBD3,
BTG3, CA11, CA2, CCL18, CCL2, CCL4, CCN2, CCP110, CD1B, CD1E, CD200, CD40, CD86, CDC50A, CDH17, CDH6, CDK17, CDKN2C, CEACAM5, CEP57, CFB, CFI, CHI3L1, CHMP4A, CHN1,
CLEC11A, CLIC5, CLIP3, CNN1, COL11A1, COL14A1, CPSF1, CRIP2, CSGALNACT1, CSRP1, CX3CL1, CYC1, DACH1, DCN, DKK3, DPYSL3, EDN1, EGR1, EGR3, ELF3, ELMO1, EMP1, ENPP2, ENPP4, ENTPD1,
EPCAM, EPN2, EPS8, ETNK1, EXOSC4, FABP6, FAR2, FBLN1, FBXO21, FCGR2A, FCGR2B, FEZ1, FGFR2, FIS1, FKBP1B, FOSB, FXYD3, FZD6, GABRP, GADD45B, GAS1, GATM, GIMAP6, GJA1, GNAQ,
GPA33, GPAA1, GPM6A, GPRC5A, GPRC5B, GRAMD2B, GRB7, GREM1, GRIA2, GSPT2, GSTT2, HAPLN1, HDAC4, HEPH, HGF, HMGA1, HOXA5, HPGD, HSD11B1, ID4, IFI30, IFITM1, IMPA1, INHBA, IRS2,
ITGBL1, JUNB, KLF4, KLF5, KRT7, LMCD1, LMO2, LMOD1, LY6E, LY75, LYPD1, LYVE1, MAFF, MALL, MCCC1, MCTP1, MDK, MMP12, MMP19, MMP7, MRPL33, MS4A4A, MS4A6A, MT1M, MTMR11,
MYBL1, MYH11, MYLK, NAP1L3, NBEA, NCAM1, NDN, NEDD9, NOTCH3, NR4A1, NRGN, PAK1, PAN2, PCLO, PDE10A, PDE1A, PDE4B, PDE9A, PDGFRA, PDHX, PDZD2, PELI2, PENK, PFDN5, PLAT,
PLCB1, PLN, PPFIBP2, PRELP, PRKAR2B, PTGIS, PTGS2, PUF60, RAP2C, RAPGEF5, RARRES1, RBKS, RELB, RFC5, RNASE1, RNF144A, RNF167, ROBO1, RRP8, RRS1, S100A8, SAMHD1, SCN3A, SFRP1, SFRP4,
SIRPA, SLC12A2, SLC25A14, SLC26A3, SLC31A2, SLC39A4, SMAD6, SOX9, SPINT1, SPON1, SRC, SSPN, STK38L, SULF1, SV2A, TCEAL9, TEK, TFAP2C, TFPI2, TGM2, THBS3, TIMM9, TLE1, TLE4, TMEM100,
TMEM45A, TNFAIP2, TNFAIP3, TNIK, TPSAB1, TPSB2, TRIM2, TSPAN12, TSPAN7, TSPYL5, UVRAG, VCAN, VIPR1, VSIG4, WDR45B, WEE1, XYLT1, ZFAND1, ZFPM2, ZYX

Gene set: Talniflumate
